NDN
Homo sapiens, CM4AI KOLF21J CRISPRi Gene Perturbation Atlas, Harmonizome

Up-regulated genes (191):
KLHDC1, CIB4, MPDU1, STT3B, MEIG1, NUDT18, SULT2A1, GC, TNFRSF17, HTR1B, ZNF492, P2RY6, OPRL1, NCKAP1L, YAF2, SLC39A12, SIGLECL1, IZUMO4, LRRC40, KL, SPRING1, GCNT4, TAS1R2, DYDC1, HLA-DMB,
DEFB135, OR5P3, PRDM16, CYSLTR1, HECTD2, TMEM179, MFGE8, FSCN2, IZUMO1, RIIAD1, ZNF541, HTR4, FNDC8, CBLIF, NT5C1A, BMP5, IL1B, GAB2, S100B, CKM, KHDC1L, EYA2, KCNT1, CGB7, TGM5,
CLDN2, C20orf204, LTBP2, ENTPD3, ZC3H11D, PRR35, C8orf74, OR51B5, SVOP, GBX1, STARD6, PLSCR5, RGS8, SHLD2, RLN3, TRPM5, CASP4, CHRFAM7A, FBXO22, EPPIN, MUC16, FCGR2A, DCBLD2, OC90, CCDC90B,
ZIC4, RHAG, AMTN, SPMIP10, DIPK1C, COX7B2, OR2A25, ELAVL3, C1QTNF9B, THSD8, ICA1, RAPGEF6, GRM6, DUSP26, INSL3, MMP12, RUNX3, GPR78, CFB, CDK14, C7, TNFRSF6B, CRHBP, FGL2, TMEM176B,
SLC66A2, KCNA1, MS4A4E, SRPK3, LTB, OXER1, CD79A, ADCY3, UTS2, LGALS12, POF1B, APLN, PCDHA3, SIGLEC1, DENR, PIGZ, C7orf57, PCDHGA3, MRGPRX3, GUCY2F, MSANTD5, TGM6, ANKRD13B, STOML1, MYBL1,
IL16, FILIP1, NR1I2, OR2T8, CABP4, POGZ, PGC, PCDH8, MPZL3, CHRNA6, TRIM3, MAGEB1, PTCRA, C17orf114, RBFOX2, ZNF517, RNASE2, AKT3, HLF, DLX4, CACNG3, OR2D2, SLC2A2, TMA7B, AMER2,
SUN3, LRP12, AOC1, MAP3K7CL, CCDC87, C2orf69, SCNN1G, BIN2, C11orf91, WNT2, TMIGD1, ZNF789, FOXE3, NUMBL, KLK12, IBSP, MYOCOS, ACSBG2, MAB21L4, HAL, CSNK1A1, CLEC7A, NXPH3, LRRTM1, LVRN,
GP2, ISL2, PPP1R12A, ALPG, SLC23A3, IFITM10, OR52P1, NUTM2A, MOV10L1, FAM90A10, ABCA9, SMARCA5, TMED8, RFC2, GOSR1, ERFL
